# Ralimetinib dimesylate_Panc 03.27

Organism: Homo sapiens
Source: Harmonizome dataset Tahoe Therapeutics Tahoe 100M Perturbation Atlas
Set type: drug perturbation
Association: gene-drug perturbation associations by differential expression of gene following drug perturbation
Measurement: gene expression by RNA-seq

Ralimetinib dimesylate perturbation in Panc 03.27 cell line (Tahoe Therapeutics)

Increased expression (100):
- HSP90AA1 (heat shock protein 90 alpha family class A member 1)
- NRIP1 (nuclear receptor interacting protein 1)
- TPT1 (tumor protein, translationally-controlled 1)
- MKI67 (marker of proliferation Ki-67)
- RPL23 (ribosomal protein L23)
- NAV2 (neuron navigator 2)
- TRIO (trio Rho guanine nucleotide exchange factor)
- ABTB2 (ankyrin repeat and BTB domain containing 2)
- HMGB2 (high mobility group box 2)
- RPS12 (ribosomal protein S12)
- RUNX1 (RUNX family transcription factor 1)
- ARHGAP26 (Rho GTPase activating protein 26)
- RPS8 (ribosomal protein S8)
- RPL37A (ribosomal protein L37a)
- HSP90AB1 (heat shock protein 90 alpha family class B member 1)
- OGA (O-GlcNAcase)
- SMYD3 (SET and MYND domain containing 3)
- PCLO (piccolo presynaptic cytomatrix protein)
- RPS6 (ribosomal protein S6)
- SPATS2L (spermatogenesis associated serine rich 2 like)
- RPLP1 (ribosomal protein lateral stalk subunit P1)
- ETV6 (ETS variant transcription factor 6)
- SMC4 (structural maintenance of chromosomes 4)
- MACF1 (microtubule actin crosslinking factor 1)
- TOP2A (DNA topoisomerase II alpha)
- ZNF292 (zinc finger protein 292)
- DIAPH3 (diaphanous related formin 3)
- RNF19A (ring finger protein 19A, RBR E3 ubiquitin protein ligase)
- RPS17 (ribosomal protein S17)
- AFAP1 (actin filament associated protein 1)
- MATR3 (matrin 3)
- HIF1A (hypoxia inducible factor 1 subunit alpha)
- HNRNPA2B1 (heterogeneous nuclear ribonucleoprotein A2/B1)
- RYK (receptor like tyrosine kinase)
- DST (dystonin)
- MYH9 (myosin heavy chain 9)
- PRELID2 (PRELI domain containing 2)
- AFDN (afadin, adherens junction formation factor)
- PNISR (PNN interacting serine and arginine rich protein)
- RPS3 (ribosomal protein S3)
- LUC7L3 (LUC7 like 3 pre-mRNA splicing factor)
- CENPF (centromere protein F)
- RPL9 (ribosomal protein L9)
- KIAA1217 (KIAA1217)
- HIVEP3 (HIVEP zinc finger 3)
- STAT1 (signal transducer and activator of transcription 1)
- RPL26 (ribosomal protein L26)
- ELF2 (E74 like ETS transcription factor 2)
- RASA2 (RAS p21 protein activator 2)
- IMMP2L (inner mitochondrial membrane peptidase subunit 2)
- B4GALT5 (beta-1,4-galactosyltransferase 5)
- RAD21 (RAD21 cohesin complex component)
- RPS27A (ribosomal protein S27a)
- HSPA5 (heat shock protein family A (Hsp70) member 5)
- DCBLD2 (discoidin, CUB and LCCL domain containing 2)
- NPM1 (nucleophosmin 1)
- MAP3K1 (mitogen-activated protein kinase kinase kinase 1)
- HNRNPU (heterogeneous nuclear ribonucleoprotein U)
- FRMD5 (FERM domain containing 5)
- SMAD3 (SMAD family member 3)
- KLC1 (kinesin light chain 1)
- CKAP5 (cytoskeleton associated protein 5)
- IRS2 (insulin receptor substrate 2)
- FHIP1A (FHF complex subunit HOOK interacting protein 1A)
- PTPN14 (protein tyrosine phosphatase non-receptor type 14)
- PRKDC (protein kinase, DNA-activated, catalytic subunit)
- ARGLU1 (arginine and glutamate rich 1)
- PTBP2 (polypyrimidine tract binding protein 2)
- FAR1 (fatty acyl-CoA reductase 1)
- CTNNB1 (catenin beta 1)
- STK24 (serine/threonine kinase 24)
- CD46 (CD46 molecule)
- BIRC3 (baculoviral IAP repeat containing 3)
- NAP1L1 (nucleosome assembly protein 1 like 1)
- CTNND1 (catenin delta 1)
- XPO1 (exportin 1)
- LRRC1 (leucine rich repeat containing 1)
- TGFBR2 (transforming growth factor beta receptor 2)
- UBQLN1 (ubiquilin 1)
- PTK2 (protein tyrosine kinase 2)
- GBE1 (1,4-alpha-glucan branching enzyme 1)
- SIPA1L1 (signal induced proliferation associated 1 like 1)
- NFIB (nuclear factor I B)
- HERC1 (HECT and RLD domain containing E3 ubiquitin protein ligase family member 1)
- TSC22D2 (TSC22 domain family member 2)
- PTPN1 (protein tyrosine phosphatase non-receptor type 1)
- ANKRD12 (ankyrin repeat domain 12)
- WWOX (WW domain containing oxidoreductase)
- OSBPL3 (oxysterol binding protein like 3)
- HNRNPH1 (heterogeneous nuclear ribonucleoprotein H1)
- SENP5 (SUMO specific peptidase 5)
- BTAF1 (B-TFIID TATA-box binding protein associated factor 1)
- RPL37 (ribosomal protein L37)
- RNF149 (ring finger protein 149)
- GPHN (gephyrin)
- CHD1 (chromodomain helicase DNA binding protein 1)
- RPL27 (ribosomal protein L27)
- ANP32B (acidic nuclear phosphoprotein 32 family member B)
- RLF (RLF zinc finger)
- ATP13A3 (ATPase 13A3)

Decreased expression (100):
LMO7, GAPDH, GPRC5A, PABPC1, EMP1, F3, EZR, LOC102724023, NDRG1, IGFBP3, HERC4, HMGA1, ANXA2, FN1, SERPINB1, KRT19, LDHA, TM4SF1, UBC, EGR1, POTEF, LAMA4, TMSB4X, CD2AP, EIF1,
CLIP4, MAML2, INPP4B, CD55, FOS, GOLGB1, ARF4, EPS8, DSG2, P4HA1, PDLIM5, LAMB3, LY6E, ZSWIM6, INTS6, C6orf132, MUC4, MYO1E, RASAL2, TPI1, ERBIN, HNRNPC, CLDN4, JMJD1C, LOC112694756,
MAP3K13, UBE2H, ITPRID2, PICALM, FUT8, TJP1, ALDH1A3, LIPH, RAB7A, PLK2, DAPK1, RAB11FIP1, ZFP36L1, HLA-B, IGF2BP2, FTH1, PHLDB2, NPEPPS, PPDPF, TNFRSF21, MAL2, SEMA3A, KRT7, ANXA1, ATF3,
ARIH1, WFDC2, APLP2, PLAU, HLA-A, SEC31A, RICTOR, C3, VMP1, SLC38A2, RALGPS2, CANX, PLEKHA5, CCNL1, SLC2A1, S100A10, TMSB10, OXSR1, ASH1L, RIOK3, ELF3, BRD2, RAP2B, AREG, N4BP2L2
